Gene list: TP53INP2_KO_GDS5053_277_mouse_Skeletal muscle - SKM-KO
Species: Mus musculus (genes given as human orthologs)
Database: Harmonizome dataset GEO Signatures of Differentially Expressed Genes for Gene Perturbations
Study: GDS5053
Link: http://www.ncbi.nlm.nih.gov/geo/query/acc.cgi?acc=GDS5053
Set type: gene perturbation
Association: gene-gene associations by differential expression of gene A following perturbation of gene B
Measurement: gene expression by microarray

Increased expression (266):
ABAT, ACTR5, ACVR1B, ADAMTSL3, ADCYAP1R1, ADGRG5, ADIPOQ, ADM, AMH, ANGPTL7, AP3S2, APOD, APOLD1, ARRDC3, ASCL3, ATG16L2, ATP13A5, AURKAIP1, B3GAT2, B3GNT8, BASP1, BCL6B, BMF, BRWD3, C1QA,
C1QB, C2, CA5B, CCDC3, CCN3, CD163, CD68, CD70, CDKN1A, CDO1, CEP170B, CERCAM, CERT1, CGAS, CIDEA, CIRBP, CLDN1, CLDN22, CLEC10A, CLEC11A, CLIC1, CNKSR1, CNST, COMP, COPS8,
COX5A, CPA3, CPXM2, CRHBP, CSAD, CSNK1G1, CTSS, CWC15, CXCL13, DCAF15, DCXR, DDIT4, DENND6A, DERA, DIRAS2, DKK3, DNAJB1, DNASE2, DOC2B, DRAM1, DRP2, DUSP6, DYNC1H1, EFEMP1, EFNB3,
EGR1, EHHADH, ENC1, ERCC8, ETV5, EXPH5, EYA2, EZH2, FAHD2B, FAM111A, FAM171A1, FAM43A, FASN, FBXL4, FCGR2A, FKBP5, FKBP7, FOSL2, FST, FXYD3, GAB1, GABARAP, GEM, GGN, GLB1L2,
GNA13, GNAI1, GNB2, GNMT, GPR12, GPS2, GRAMD1B, GRID2, GRIN3B, GRPEL2, GRWD1, H4C12, HIGD1A, HLCS, HOXC8, HS3ST5, ICAM2, IDS, IKBKB, IKZF4, IL24, IL6R, IL9, IMPACT, INHBC,
INO80C, INSR, KCNK1, KERA, KLF4, KLHDC10, KPNA2, LANCL3, LIX1L, LRG1, LRRC58, MAFB, MAL, MAP2K6, MAP3K8, MATN2, MBP, MEOX2, MFAP4, MIB1, MOXD1, MRPS31, MTPAP, MYL10, NEDD4L,
NET1, NEUROD1, NFAT5, NOVA2, NR4A2, NR4A3, NRROS, NRTN, OCIAD1, OPRL1, ORMDL3, OTUD1, OTX1, P2RY10, P4HTM, PAOX, PAQR6, PARVG, PCDHB7, PCSK2, PDE3B, PDZRN3, PEG3, PF4, PIK3R1,
PLA2G4A, PMP2, PMP22, PNMT, POLR2G, POT1, PPP1R3C, PRAG1, PRKAG3, PRKAR2B, PRKCD, PRKRIP1, PRMT3, PRRT2, PRX, PTPRC, PYGL, RAB11FIP4, RAB13, RAB4A, RASA2, RCN1, RDH13, REL, RET,
RGR, RNGTT, RPS5, RPS6, RRP15, RSBN1L, SCD, SCNN1B, SCP2, SDHD, SELENBP1, SESN1, SFRP5, SHB, SLC12A9, SLC25A30, SLC29A2, SLC35D1, SLC39A14, SLC43A1, SLC7A11, SLFN5, SMOC1, SNAPC4, SND1,
SNX11, SSR1, STK32C, SULT2B1, SYCE1L, SYT3, TBC1D13, TBC1D31, TCN2, TFCP2L1, TFF3, THBS2, THEM4, THUMPD1, TIPARP, TIPE2, TMEFF1, TMEM164, TMEM186, TMEM37, TMEM67, TMEM82, TMEM86A, TMEM98, TOX4,
TTC38, TTLL4, TXNDC15, TYROBP, UBE4A, UFSP1, UFSP2, WDFY1, WDR64, WNT3, XRCC6, ZFHX4, ZFP37, ZMYM6, ZNF217, ZNF275

Decreased expression (210):
ACSM1 ADCY2 ADH4 AKAP5 ALB ALDOB AMER2 ANGPT1 ANKRD1 ANKRD2 AP2S1 APOA1 APOA2 AQP4 AQP9 ARAP3 ARC ARG1 ARHGEF3 ASRGL1 ATP12A ATP1B4 BATF3 BAZ1A BHMT
BTBD18 CCDC68 CCRL2 CCSAP CD164L2 CD3D CENPV CEP97 CFB CHAC1 CIAO1 CISH CLEC4E CLPS CNOT1 CPS1 CRLS1 CRYAB CTNNBL1 CTSW CYP19A1 CYP2C18 CYTL1 DACH2 DIO1
DPY19L3 EDA2R EFNB2 EIF3E ENOX2 EPHB3 FAM50A FBL FBN2 FBP1 FBP2 FBXL18 FIGLA FIZ1 FMR1 FOXB1 FTMT G6PC2 GADD45A GADL1 GDF11 GFM1 GNAQ GNB1 GNGT2
GPN3 GPR65 GTF2I GTPBP2 GUCY2C GYG1 H3C7 HMOX1 HNRNPUL2 HOXD8 HOXD9 IDI1 IER2 IL17D JAZF1 KCND1 KCNE2 KHDC4 KIF13B KLHL27 KLHL30 KLHL32 KRT71 KRT86 LANCL1
LAX1 LBX2 LCA5L LGI1 LRRC56 LSG1 LYAR MAF MAST4 MAT1A MATCAP2 MESD MFSD6 MGAT4B MIPOL1 MLKL MLLT3 MLST8 MMAB MRPL11 MUSK MYBPH MYC MYF6 MYO3A
MYOD1 NAGK NAXD NCAPH NDC80 NDUFB3 NDUFS3 NFKB1 NFKB2 NFU1 NMUR2 NOS1 NPB NT5C3A NTHL1 OPA1 OSGEP PFKFB3 PGR PLRG1 POC5 POP1 PPM1A PRKG2 PRMT1
PROC PRRG2 PRSS16 PSAP PSME3 RAB39A RAMAC RBM18 RHBDL1 RNF187 RPAP2 RUNX1T1 SAMD8 SAR1A SEC61B SERPINA1 SERPINA3 SERPINI2 SESN2 SH3GL1 SIM2 SLC35G1 SLC37A4 SLC38A10 SLC40A1
SLC47A1 SLC52A3 SLC71A2 SLC8A1 SMAD9 SMIM8 SMOX SMPDL3A SMYD2 SNTB1 SNX19 SPSB4 SRXN1 ST3GAL1 ST6GALNAC2 STAG1 STBD1 SYK SYT10 TAF10 TBC1D1 TCTN3 TMC4 TMEM100 TMEM40
TMEM71 TP53INP2 TRIB3 TTR TXNL4B TXNRD3 VWA3B WDPCP WNK4 ZNF14
